# BRD-K58674774_-666_HA1E_6.0_h_10.0_um

Organism: Homo sapiens
Source: Harmonizome dataset LINCS L1000 CMAP Signatures of Differentially Expressed Genes for Small Molecules
Set type: small molecule perturbation
Association: gene-small molecule associations by differential expression of gene following small molecule perturbation
Measurement: gene expression by L1000 assay

Increased expression (55):
- SPON2 (spondin 2)
- LAPTM5 (lysosomal protein transmembrane 5)
- HLA-B (major histocompatibility complex, class I, B)
- HCP5 (HLA complex P5)
- IGHD (immunoglobulin heavy constant delta)
- SPON1 (spondin 1)
- IGKV3-20 (immunoglobulin kappa variable 3-20)
- ALOX5AP (arachidonate 5-lipoxygenase activating protein)
- 1060P11.3
- LOC100505650
- CXCL13 (C-X-C motif chemokine ligand 13)
- GRIA2 (glutamate ionotropic receptor AMPA type subunit 2)
- ADM (adrenomedullin)
- RGS1 (regulator of G protein signaling 1)
- ZNF586 (zinc finger protein 586)
- SLC1A3 (solute carrier family 1 member 3)
- HOPX (HOP homeobox)
- P3H2 (prolyl 3-hydroxylase 2)
- HMGCS2 (3-hydroxy-3-methylglutaryl-CoA synthase 2)
- BTG2 (BTG anti-proliferation factor 2)
- MAP7 (microtubule associated protein 7)
- COLEC12 (collectin subfamily member 12)
- IGLV3-19 (immunoglobulin lambda variable 3-19)
- IGLJ3 (immunoglobulin lambda joining 3)
- MAP3K5 (mitogen-activated protein kinase kinase kinase 5)
- C3 (complement C3)
- PLBD1 (phospholipase B domain containing 1)
- IGL (immunoglobulin lambda locus)
- TPD52L1 (TPD52 like 1)
- IGKC (immunoglobulin kappa constant)
- TM4SF1 (transmembrane 4 L six family member 1)
- RNF128 (ring finger protein 128)
- KANK1 (KN motif and ankyrin repeat domains 1)
- PPARG (peroxisome proliferator activated receptor gamma)
- SLC25A14 (solute carrier family 25 member 14)
- HLA-G (major histocompatibility complex, class I, G)
- IGKV1-5 (immunoglobulin kappa variable 1-5)
- SERPINB5 (serpin family B member 5)
- LAMA4 (laminin subunit alpha 4)
- IGKV4-1 (immunoglobulin kappa variable 4-1)
- IGLV2-23 (immunoglobulin lambda variable 2-23)
- MMP7 (matrix metallopeptidase 7)
- CLDN3 (claudin 3)
- GATA3 (GATA binding protein 3)
- GAL (galanin and GMAP prepropeptide)
- MPPED2 (metallophosphoesterase domain containing 2)
- P4HB (prolyl 4-hydroxylase subunit beta)
- SCD5 (stearoyl-CoA desaturase 5)
- TNFSF10 (TNF superfamily member 10)
- FBLN1 (fibulin 1)
- ZEB1 (zinc finger E-box binding homeobox 1)
- AQP3 (aquaporin 3 (Gill blood group))
- JCHAIN (joining chain of multimeric IgA and IgM)
- IGHM (immunoglobulin heavy constant mu)
- GALNT7 (polypeptide N-acetylgalactosaminyltransferase 7)

Decreased expression (64):
CBR3, CD24, CYP4B1, CCL20, FLNA, TOR1A, CXCL12, ZC3H13, DKK1, THBS2, FADS1, COL2A1, ACAT2, CREB1, PHLDA1, SLC39A4, TSPAN4, BEX1, ATIC, GPX3, DHRS2, NAP1L1, SORBS3, ALCAM, TIMP3,
DPYSL2, G3BP1, PNMA2, ADI1, RNF13, PAN2, GSTM3, HNRNPK, HSPH1, PRRC2C, ANXA3, NKTR, SPARC, CEACAM6, ATP6V0B, BAZ1A, WASF3, GPX7, ACKR3, WWP1, FN1, MT2A, ROBO1, STXBP2, MFAP5,
PABPC3, PDGFC, COMP, DLC1, SNAPC1, RDX, ELF1, ACTN1, CHST15, COL1A1, ARPP19, LRRFIP1, SULT1A1, DKK3
